Organism: Homo sapiens
Source: Harmonizome dataset NIBR DRUG-seq U2OS MoA Box Gene Expression Profiles
Set type: drug perturbation
Association: gene-drug perturbation associations by differential expression of gene following drug perturbation
Measurement: gene expression by RNA-seq

Increased expression (3):
- RPL31 (ribosomal protein L31)
- RPL6 (ribosomal protein L6)
- SF3B6 (splicing factor 3b subunit 6)

Decreased expression (2):
- SAMHD1 (SAM and HD domain containing deoxynucleoside triphosphate triphosphohydrolase 1)
- MICOS13 (mitochondrial contact site and cristae organizing system subunit 13)

Gene list: BE-51-JY70_0.01uM
Dose=0.01uM, Dutacatib, Cathepsin K Inhibitors targeting CTSK (Novartis, 11560842)
Link: https://pubchem.ncbi.nlm.nih.gov/compound/11560842
